# CRCGN016_MCF10A.WT.HP_24H:F19

Organism: Homo sapiens
Source: Harmonizome dataset Carcinogenome Chemical Perturbation Carcinogenicity Signatures
Set type: small molecule perturbation
Association: gene-small molecule perturbation associations by differential expression of gene following small molecule perturbation
Measurement: gene expression by L1000 assay

benzo(a)pyrene 96.93 um perturbation at 24 h in MCF10A.WT.HP (Carcinogenome)

Increased expression (18):
CCL2, PNKP, PPARG, ADO, AGR2, TIAM1, DHRS2, CDC25B, TIPARP, HAS2, CASP2, NUTF2, GALNT12, ALAS1, IL1B, TXNDC5, PRR3, CDPF1

Decreased expression (29):
- PSMB8 (proteasome 20S subunit beta 8)
- NSDHL (NAD(P) dependent 3-beta-hydroxysteroid dehydrogenase NSDHL)
- CRK (CRK proto-oncogene, adaptor protein)
- RNF167 (ring finger protein 167)
- CHMP4B (charged multivesicular body protein 4B)
- BASP1 (brain abundant membrane attached signal protein 1)
- SORBS3 (sorbin and SH3 domain containing 3)
- BPHL (biphenyl hydrolase like)
- KRT14 (keratin 14)
- PSMB9 (proteasome 20S subunit beta 9)
- ZNF430 (zinc finger protein 430)
- CXCL9 (C-X-C motif chemokine ligand 9)
- AKR7A3 (aldo-keto reductase family 7 member A3)
- TXNDC9 (thioredoxin domain containing 9)
- IL18 (interleukin 18)
- HLA-E (major histocompatibility complex, class I, E)
- HLA-F (major histocompatibility complex, class I, F)
- SCAND1 (SCAN domain containing 1)
- TMEM184C (transmembrane protein 184C)
- FLCN (folliculin)
- AKR7A2 (aldo-keto reductase family 7 member A2)
- INKA2 (inka box actin regulator 2)
- INPP5K (inositol polyphosphate-5-phosphatase K)
- STAT1 (signal transducer and activator of transcription 1)
- MSMO1 (methylsterol monooxygenase 1)
- SREK1IP1 (SREK1 interacting protein 1)
- CPM (carboxypeptidase M)
- TIMM17B (translocase of inner mitochondrial membrane 17B)
- SLC25A44 (solute carrier family 25 member 44)
